CPC009 HA1E 6H-BRD-K94390040-10.0
Homo sapiens, Enrichr library LINCS L1000 Chem Pert

Set type: genes differentially expressed after treatment with a drug or compound
Resource: https://clue.io/

Up-regulated or higher (52):
DOK4 CDC25B ARHGAP28 CDH3 CEP76 SMC1A APOE CBFA2T2 IGFBP1 NAXD HUS1 ADAM23 RREB1 SLC26A1 DRD1 MTMR8 RBM12B GCLC ABCA5 PPP1CA CLTA NTRK2 DSG2 CRBN DEXI
CIZ1 CAPN10 CDC45 BIRC2 JPT2 SOX11 FBXL6 MAPKBP1 TMT1A EHD4 BATF CCL5 PLS1 GET1 COL1A1 GYS1 LAMB4 NFKBIB CD28 ADH5 ANK2 OPRM1 PTK2B CCDC144A NOTCH1
CTF1 ALOX5AP

Down-regulated or lower (30):
- EEA1 (early endosome antigen 1)
- AJAP1 (adherens junctions associated protein 1)
- ATP9A (ATPase phospholipid transporting 9A)
- ART3 (ADP-ribosyltransferase 3 (inactive))
- ARHGAP25 (Rho GTPase activating protein 25)
- CORO1A (coronin 1A)
- AADAC (arylacetamide deacetylase)
- ZNF91 (zinc finger protein 91)
- CBFA2T2 (CBFA2/RUNX1 partner transcriptional co-repressor 2)
- EED (embryonic ectoderm development)
- TERF2IP (TERF2 interacting protein)
- NPC1 (NPC intracellular cholesterol transporter 1)
- PGRMC1 (progesterone receptor membrane component 1)
- ATP5MJ (ATP synthase membrane subunit j)
- FPGS (folylpolyglutamate synthase)
- IL16 (interleukin 16)
- ZNF862 (zinc finger protein 862)
- ZNF83 (zinc finger protein 83)
- DNAAF2 (dynein axonemal assembly factor 2)
- AKR1C1 (aldo-keto reductase family 1 member C1)
- TRPM3 (transient receptor potential cation channel subfamily M member 3)
- FAM234B (family with sequence similarity 234 member B)
- ZNF821 (zinc finger protein 821)
- ARID5B (AT-rich interaction domain 5B)
- MAPKAPK2 (MAPK activated protein kinase 2)
- SNTB2 (syntrophin beta 2)
- BCL7A (BAF chromatin remodeling complex subunit BCL7A)
- ATP7A (ATPase copper transporting alpha)
- SEC61A2 (SEC61 translocon subunit alpha 2)
- DR1 (down-regulator of transcription 1)
